Organism: Homo sapiens
Source: Harmonizome dataset CMAP Signatures of Differentially Expressed Genes for Small Molecules
Set type: small molecule perturbation
Association: gene-small molecule associations by differential expression of gene following small molecule perturbation
Measurement: gene expression by microarray

Increased expression (100):
ADGRG2, ALDOB, ARID5A, ATF3, ATP9B, BAHCC1, BHLHE41, BICDL1, BLTP3B, BTNL3, CASS4, CCDC71, CCZ1, CD79A, CD82, CDH10, CEP41, CES3, CIDEB, CNGB3, CNOT3, COX6A2, CR1, CTSS, CYP2A7,
DAGLA, DAO, DGCR2, DGCR8, DLK2, DOK4, ERCC2, EXOSC1, FBXW10B, FGD1, FOXG1, FSTL1, FUT6, GAST, GRIP2, GSTA1, H2AX, HAP1, HIVEP3, IGFALS, INHBE, IRF4, KCNAB1, KDR, KLF12,
LDLRAD4, LILRB2, MEF2C, MYEF2, MYL4, MYO9B, NPC1, NPFFR1, NR6A1, NRL, OAS2, OASL, OPRM1, OPRPN, PDGFRB, PLLP, PPP2R1B, PTGER3, PTGIS, RASAL1, RUNX1, RUSC2, SCAND2P, SERHL2, SFTPC,
SHOX2, SLC1A4, SLC1A7, SLC49A3, SLC6A2, SLC7A8, SLC9A5, SNHG14, SPART, SRCAP, SSTR5, THRB, THY1, TMEM144, TP63, UBA6, USP46, VNN3P, WSCD1, ZCCHC14, ZFTRAF1, ZFYVE9, ZNF286A, ZNF471, ZNF484

Decreased expression (99):
SP1, JMJD1C, MAGEF1, HPS5, H2AC17, ACTN4, MED9, LOC730101, SLC8B1, IFT22, GLS2, LRP5, ZBTB3, RPGR, NKAIN1, FAM53B, WDR46, TLN1, SLC16A6, ARHGDIB, NPY1R, PHEX, ERMAP, XAB2, GUSBP3,
WWC2, GMEB1, ARRB2, TK1, ITPKB, SMPDL3A, BMP4, WDR76, B9D2, PP14571, ADPRM, ZBTB48, MDM4, GINS4, ERCC6L, PRPF39, SEMA4A, PLA2G12A, MBTD1, HTR1E, TRPM4, CSTA, POLR1HASP, ARMC6, CHKB,
PLA2G15, RABL6, ZNF212, ZNF91, LMNB1, HGSNAT, NBEAL2, ZNF211, NPIPB3, ARL15, FBXW12, EFNA3, TRABD, RBM41, LDAF1, ALG12, FBXO5, C14orf93, MITF, NHLRC2, TMEM134, MIS18BP1, RTL10, MKNK2, ARID3B,
TIMM50, MORC3, TMPRSS3, SLC27A6, ABHD3, ZNF623, PARP12, ZNF184, HERC6, MAFB, SLC35C1, RBL1, TMEM267, PLEKHA6, NIP7, LY6E, FLT4, VCPKMT, ATG16L1, PPRC1, DNAJB14, ZCWPW1, TRAPPC14, LZTR1

Gene set: bromperidol-2872
